Organism: Homo sapiens
Source: Enrichr library LINCS L1000 Chem Pert
Set type: genes differentially expressed after treatment with a drug or compound
Resource: https://clue.io/

Up-regulated or higher (69):
AASS ABCA1 ABCC6 ADRA1A AGL AGRN ALDOB AMT AMZ2 ANKRD12 AOAH AOX1 APEH ARHGAP28 ARPC2 ATF5 B3GALT1 BATF BCKDK BCL10 BICD2 BNC2 BRCA2 C19orf53 CACFD1
CAPZA2 CCDC25 CCR9 CD81 CDHR1 CEP97 CLDN7 CLEC16A CLN3 CPNE6 DENR DICER1 DNAI2 DRD1 DSG2 EIF4E2 EP300 EPS15 ERGIC3 ERLIN1 ESR1 HCG4B HEMK1 IFNA2 IL16
INVS ITGA5 LOXL1 MBNL1 MBNL2 MTCL1 NPR2 PKP3 POLD4 PTK2B PTMA RNF34 SH3BP5 SPACA9 SYNGR3 TJAP1 TMEM258 UTP25 VCL

Down-regulated or lower (24):
- ANK1 (ankyrin 1)
- ATP2C1 (ATPase secretory pathway Ca2+ transporting 1)
- CCL18 (C-C motif chemokine ligand 18)
- EYA2 (EYA transcriptional coactivator and phosphatase 2)
- CALU (calumenin)
- CEP57 (centrosomal protein 57)
- HFE (homeostatic iron regulator)
- CLINT1 (clathrin interactor 1)
- RREB1 (ras responsive element binding protein 1)
- NTRK2 (neurotrophic receptor tyrosine kinase 2)
- TRIM13 (tripartite motif containing 13)
- COPS8 (COP9 signalosome subunit 8)
- PPBP (pro-platelet basic protein)
- KDM4B (lysine demethylase 4B)
- AKAP13 (A-kinase anchoring protein 13)
- CD80 (CD80 molecule)
- ZNF451 (zinc finger protein 451)
- CLDN18 (claudin 18)
- ADAMTS7 (ADAM metallopeptidase with thrombospondin type 1 motif 7)
- GFUS (GDP-L-fucose synthase)
- ALPK3 (alpha kinase 3)
- ATP6V0A1 (ATPase H+ transporting V0 subunit a1)
- FBXO11 (F-box protein 11)
- FAM120A (family with sequence similarity 120 member A)

Set: CPC018 MCF7 6H-BRD-A15914070-10.0
